GSE149075_6_v_0_foxa2_mouse
Mus musculus (genes given as human orthologs), Harmonizome dataset RummaGEO Gene Perturbation Signatures

rna seq wt t09 liver age 8 12 weeks vs rna seq foxa2 ko gw3965 liver age 8 12 weeks (RummaGEO, )

Study: GSE149075
Link: https://rummageo.com/term-search?q=GSE149075
Set type: gene perturbation
Association: gene-gene perturbation associations by differential expression of genes across RNA-seq samples from NCBI GEO
Measurement: gene expression by RNA-seq

Decreased expression (761):
AAMP, AARS1, ABAT, ABCA7, ABCB6, ABCC3, ABCD4, ABCG2, ABHD15, ABHD18, ABHD4, ABLIM1, ACAA1, ACADL, ACADS, ACADVL, ACO1, ACOT11, ACSF2, ACSF3, ACSM1, ACTA1, ACTN4, ACVR1, ADAMTS7,
ADARB1, ADCK1, ADPRS, ADRB3, ADRM1, AEBP2, AFG3L2, AGL, AIFM1, AIFM3, AKR1B1, AKR7A2, ALAS2, ALDH9A1, ALG10, ALG5, ALKBH7, ALPL, ALS2CL, AMPD1, ANAPC4, ANKRD27, ANKRD28, ANKRD40, ANPEP,
AOX1, AP2M1, APEX1, APMAP, APOOL, ARAP1, ARF1, ARF5, ARFGEF2, ARHGEF15, ARL6, ASCC3, ASL, ASNS, ASPNAT, ASRGL1, ATG101, ATG4D, ATP6V0A1, ATP9A, ATR, B4GALNT2, BAG6, BAHCC1, BCAR3,
BCKDHB, BKGD, BLVRB, BOLA2B, BOP1, BPNT2, BRD3, BRI3BP, BRMS1, BRSK2, BTBD3, BUD23, BZW2, C11orf24, C19orf53, C1GALT1, C1QBP, C4orf51, C9orf43, CA1, CAMK2G, CANT1, CAPN8, CARM1, CASP7,
CBLC, CBR3, CC2D1B, CCAR2, CCDC122, CCDC125, CCDC146, CCT2, CDC34, CDC42SE1, CDCP1, CDK18, CDK9, CEBPB, CELSR1, CENPK, CEP131, CEP68, CEP83, CERT1, CHIC1, CHPF2, CIAO2B, CIAO3, CIAPIN1,
CIB1, CLINT1, CLPB, CLPTM1, CMBL, CMIP, CNGB3, CNOT6, COLGALT2, COMMD7, COPS5, COQ2, COQ5, COQ7, COX10, COX6A1, CPEB3, CPM, CPOX, CPSF3, CPSF4L, CPT2, CPTP, CRAT, CRB3,
CREB3L3, CREG1, CRYGS, CS, CSMD2, CSNK1E, CTTN, CTU2, CXADR, CXCL9, CYB5A, CYP26A1, CYP26C1, CYP27A1, DAPK2, DBNL, DCAF11, DCAF13, DDX54, DDX56, DECR2, DHRS1, DHRS13, DHX29, DHX32,
DHX37, DIS3, DKC1, DKK4, DLAT, DLEC1, DLST, DMXL2, DNAI1, DNAJA2, DNAJA3, DNAJC14, DNASE2B, DOCK6, DOLPP1, DOP1A, DPH3, DSPP, DTD1, DTWD1, DTX4, DVL1, DYNLT4, EAF1, EBNA1BP2,
ECI1, ECSIT, EEFSEC, EFCAB3, EHHADH, EIF2A, EIF2AK4, EIF2B3, EIF3D, EIF4A1, EIF4G1, EIF4G3, ELAC2, ELP2, ELP3, EMC7, EMG1, ENHO, ENOPH1, ENTPD5, EPHB2, EPHX1, EPN2, ERC1, ERGIC1,
ESRP2, ETNK1, ETNK2, ETV4, EXD2, EXOSC10, EXOSC8, FAAP100, FABP2, FAM131C, FAM199X, FASTKD4, FBXL5, FBXO22, FBXO44, FBXW5, FBXW8, FEZ2, FKTN, FN1, FOXA2, FOXN2, FTL, FTSJ3, FURIN,
GADD45B, GADD45GIP1, GALNS, GALNT4, GAS2L3, GAS7, GATB, GBF1, GCNT3, GET4, GFM1, GFUS, GGCX, GINM1, GIPC1, GLRX5, GLT1D1, GLUL, GMNN, GNA12, GNPAT, GNPTG, GOLGA7, GOLIM4, GOT2,
GPAT3, GPATCH1, GPC1, GPR155, GPR82, GPT2, GRAMD4, GRB2, GRN, GRPEL1, GSAP, GSR, GTF2IRD1, GUSB, HACD2, HACD3, HAPLN4, HCFC1, HDDC3, HEATR5B, HEMK2, HERC1, HGD, HGSNAT, HLCS,
HLX, HNRNPA0, HNRNPAB, HNRNPD, HNRNPUL1, HOGA1, HSD17B10, HSD17B4, HSF2, HSPA9, HTATIP2, IDH3B, IDO2, IFRD2, IKBKG, INPP5F, INSC, INSIG2, IPO4, IRAK1, ISM2, ITPK1, ITPKC, ITPR2, JMJD7,
KARS1, KAT14, KAT8, KCNK10, KCNN1, KCTD9, KDELR2, KDF1, KHDRBS3, KIAA0930, KIAA1671, KIF13A, KIF13B, KLHDC10, KLHL36, KLHL5, KMT5A, KPNB1, KREMEN1, LAS1L, LDLRAP1, LGALS8, LLGL2, LMNB1, LONP1,
LONRF2, LRPAP1, LRPPRC, LRRC8D, LRRK1, LSM4, LTBR, LTN1, LYST, MAB21L3, MAP2K1, MAP2K5, MAPK8, MASP1, MBTPS1, MBTPS2, MCCC1, MEA1, MED14, MED8, MEIG1, MESP2, MFN1, MFN2, MFSD1,
MGAT4B, MID1IP1, MIEN1, MIGA2, MINDY1, MIP, MIPEP, MKRN2OS, MLYCD, MMADHC, MMP19, MMP7, MOCOS, MORC3, MOXD1, MPI, MPND, MPZL2, MRAP, MRAP2, MRI1, MRPL17, MRPL2, MRPL37, MRPL43,
MRPL46, MRPS18B, MRPS23, MRPS5, MRPS9, MRTO4, MSRB2, MTA3, MTAP, MTCH2, MTDH, MTG1, MTHFSD, MTMR1, MTTP, MTX1, MYOM3, MYRF, NAA25, NAA35, NABP2, NAP1L4, NBEAL1, NDUFA2, NDUFA7,
NDUFA8, NDUFB4, NDUFS1, NDUFS7, NEDD8, NETO2, NKIRAS1, NKX2-6, NKX6-2, NLN, NMT1, NOTCH2, NPC1, NPLOC4, NPNT, NR6A1, NSFL1C, NT5C, NT5C3B, NT5E, NUDCD3, NUDT18, NUP205, NUP210, NUP54,
OR2D2, OTUB1, OXA1L, P4HA2, PA2G4, PACSIN2, PAFAH2, PAG1, PARD3, PARK7, PARL, PARP10, PCBP1, PCCA, PCDH9, PDCL3, PDE6B, PDHX, PDP2, PDZRN3, PEPD, PEX14, PEX16, PEX5, PFDN4,
PFKM, PGAM1, PGAP2, PHB2, PHF14, PI16, PI4KB, PICALM, PIGK, PIK3AP1, PITPNA, PJA1, PLA2G15, PLA2G6, PLAA, PLBD1, PLCB1, PLEKHA7, PLG, PLP1, PMPCB, PMVK, POLD2, POLR2K, POMP,
POR, PPARGC1B, PPCS, PPFIBP2, PPIF, PPIL1, PPP1R14B, PPP2R1A, PPP6R2, PRELID3B, PRKAG2, PRMT1, PRMT7, PROS1, PRPF19, PRPF8, PRPSAP1, PRR12, PRSS8, PSMA3, PSMB4, PSMB5, PSMC1, PSMC4, PSMC5,
PSMD1, PSMD12, PSMD2, PSMD3, PSMD7, PSMD8, PSMF1, PTAFR, PTGDR, PTGES, PTPA, PUM3, QNG1, QRSL1, RAB11FIP3, RAB4A, RAB5IF, RADIL, RANBP2, RAPGEF4, RBM19, RCC1L, RDH10, RETSAT, REV3L,
RHBDD2, RHOBTB3, RHPN2, RMDN3, RNF11, RNF145, RNF187, RNGTT, RNPEP, RPA1, RPL27, RPL3, RPL35, RPS14, RPS17, RPS19BP1, RPS7, RPTOR, RRAS, RRP1, RTEL1, RTN4IP1, RUSF1, SACK1F, SAE1,
SAMD4A, SAMM50, SAR1B, SCLY, SCN3B, SCO1, SCRN2, SEC24A, SECISBP2, SEH1L, SELENOI, SENP7, SEPTIN9, SERBP1, SETD4, SETDB2, SFMBT1, SGSM1, SH3BP2, SH3BP5, SHC1, SHMT2, SHROOM1, SHROOM3, SIL1,
SIMC1, SIRAL2, SLC16A12, SLC1A4, SLC20A2, SLC22A4, SLC25A12, SLC25A37, SLC25A48, SLC26A1, SLC2A1, SLC35B2, SLC35D1, SLC35E3, SLC35F6, SLC35H1, SLC39A11, SLC48A1, SLC51A, SLC5A11, SLC6A5, SLC9A8, SLCO3A1, SLMAP, SMAD3,
SMAD6, SMIM5, SNX24, SNX9, SPART, SPATS2, SPSB4, SPTBN2, SQSTM1, SRSF12, SRSF3, SRXN1, SSH1, SSRP1, STBD1, STIM1, STIMATE, STK40, STMN2, STON2, STRAP, SUB1, SULF2, SUOX, SUSD4,
SV2A, SYN2, TANC2, TANGO6, TAOK3, TARBP2, TBC1D31, TBCEL, TCAIM, TCIRG1, TDG, TENT4B, TERT, TEX264, TFCP2L1, TGFBRAP1, THNSL2, THOC3, THOC5, TIMM8A, TINAGL1, TIPE1, TIPIN, TM7SF3, TM9SF1,
TM9SF4, TMC7, TMEM117, TMEM171, TMEM184B, TMEM184C, TMEM271, TMEM53, TMEM63A, TMEM63B, TMPO, TNPO2, TNS3, TOM1L2, TOMM20, TOMM40, TOMM5, TOP2B, TOR1A, TPMT, TPST1, TRAPPC12, TRAPPC4, TREM2, TRIO,
TRMT6, TRUB2, TSEN2, TSFM, TSKU, TTC13, TTC17, TTC27, TTC39B, TTLL8, TXNL1, TXNRD1, UACA, UAP1, UBA3, UBAP1, UBE2U, UBE3C, UBE4B, UBXN8, UCHL3, UFD1, UFL1, UGDH, UNKL,
USP10, USP45, USP5, UTP20, VAV2, VCP, VPS53, VTCN1, VWA3A, WDR18, WDR6, WHAMM, WRAP73, WWP2, XK, XPA, XRN2, YBX3, YIF1B, ZBTB34, ZBTB37, ZBTB38, ZC3H18, ZDHHC18, ZDHHC20,
ZNF280B, ZNF287, ZNF414, ZNF449, ZNF512B, ZNF513, ZNF687, ZNF710, ZNF746, ZNFX1, ZNRD2
